Genetic-To-Epigenetic Therapy Pancreatic Cancer GSE97215 3
Homo sapiens, Enrichr library RNAseq Automatic GEO Signatures Human

Study: GSE97215
Set type: genes differentially expressed between conditions of a GEO RNA-seq study

Up-regulated or higher (250):
B4GALNT4, CIB3, SERPINB9, SNX32, BICDL1, VEPH1, RUMY1, NAV3, NR4A1, SMOC2, FGFR1, MYCT1, FBXO15, TIPE1, DDI2, SNAPC1, VSTM1, OSGIN1, APOBR, F2RL2, FILIP1L, KATNBL1, ASB5, TEX10, LPAR6,
ZSCAN12P1, FAM24B, SLC3A2, GEM, ZFAND2A, KLF4, SBK3, LMO7, HSPA2, HTATIP2, MYH15, AIFM2, HMOX1, H2AC19, CYP4F11, CTSL, KRCC1, JAKMIP3, UBXN8, RUMY2, SKA1, TXNL4B, BORA, ARL14EPL, HSD17B6,
CTD-2140B24.4, GPNMB, CSNK1E, CLDN4, GCLM, IGHG2, ZNF165, TRPV3, SPINDOC, DNAJB4, AKIRIN2, OTUB2, AC004231.7, ADPRHL1, GUCD1, DEDD2, TRIM55, LNP1, ARRDC3, B3GNT5, SCG2, RP11-467L13.5, RP11-206L10.2, SSX1, RAD9B,
PIM3, KDM6B, TMEM40, TAFA5, MMP3, GCLC, BCO2, GTF2E1, CES1, GSR, TRIM16L, ASB1, PAPPA2, SRGN, CFAP144P1, FBXO30, ABCC2, FECH, CABYR, HTRA3, ADNP2, SH3BP5L, SOX30, GLIPR1, MIMS1,
FOSB, ARMCX1, TNFRSF8, XKR9, ATP6V0A4, C2orf78, ERG, HLA-K, MEIOB, IL5, HECA, PIH1D2, PIR, DNAJA4, KPNA7, ACTR3B, LAMA2, FCGBP, STX3, EMILIN2, TP53INP1, ITGA7, BCL6, TNFRSF10D, CILP,
WNT3, HKDC1, ZNF200, IRS2, CYP2C8, RMND5A, MYO16, CRLF2, RP11-564D11.3, TMC5, DHRS2, GLUL, PLEKHM1, SYT11, GPAT3, C10orf90, ZNF76, RECQL4, DUS3L, MAP7D2, CDK17, UNKL, RNMT, OSER1, CES1P2,
SAPCD2, PIM1, MEIOSIN, ABCB6, ATF3, AOX1, IL18, RUMY4, DDX39BP2, DGKG, SH3YL1, ABHD4, MBD1, LAMA3, SP6, HSPH1, PSMD10P2, KRT15, SLC7A7, AEN, NDRG1, RP11-443P15.2, MAFG, PC, CCDC169,
CBR1, DDX10, FAM157A, ZBTB34, CUBN, PPP1R15A, WNT9A, ZNF275, ANO2, ZFP36, VXN, KLHL2, CDKL3, FOS, SPRING1, GP6, COL17A1, RAB3B, ROBO4, CLU, GLA, HTR1D, MAFF, AKR1B10, H3C12,
SLC2A1, MERTK, ME1, TXNRD1, VGF, GTF2IRD2P1, NUTM1, SRXN1, NAP1L1P3, EHF, CPA4, ZNF143, ANKRD26P1, ZNF669, RNLS, CYB5R4, TAGLN3, WASH7P, DCT, NRCAM, PMAIP1, PAX5, XIRP2, FBXL16, MTRF1,
HDAC9, ZSCAN31, PLIN2, SERPINI1, ABCC12, CD200R1, RTN1, NDC80, KCNF1, SLC7A11, AGPAT4, RP5-850E9.3, FOSL2, TXLNB, TSPYL2, EGR1, CASS4, NQO1, ZNF850, PLB1, KLHL32, METTL4, SYNE1, TRPM2, APOBEC3B

Down-regulated or lower (250):
GALNS, LAMB1, TLCD2, LPCAT4, ENDOD1, C6orf132, TMPRSS2, TNS2, DBNL, H1-0, ZBTB42, GPD1L, DNM1, SPARC, PERP, CACHD1, RP4-740C4.5, CLDN1, RHBDL2, HOXB9, DLK2, ETV4, MAP3K14, MIMS2, WNT10A,
PXK, FRMD3, TTYH2, PTK7, DDAH2, TARS2, PREPL, NIPSNAP1, MEGF8, SLC16A2, FGF11, COMTD1, HSPA5, MT1E, CYS1, KRT8, PLA2G15, TNK2, VWA1, THEM6, VASN, P3H3, EDN1, TFAP2A, PRXL2B,
TM7SF2, LXN, NHERF2, CX3CL1, P3H2, DCBLD1, CD44, NCSTN, RFLNA, COL7A1, CBLN2, NAT14, ICAM1, PTX3, NEK3, ARHGEF1, PCDHA12, TRNP1, MINDY1, REX1BD, POGLUT1, MLPH, PTP4A3, MRPL1, SYNPO,
D2HGDH, TUBB, GATA5, PRKAR1B, RAB26, LOXL4, HIVEP3, CSPG4, ARSK, PADI2, RCAN3, OPTN, NPTXR, MTG1, TNFRSF6B, PTGFRN, ABHD14B, BEX3, PLAU, CYP1B1, UPK1B, MST1R, CERCAM, DARS2, P3H4,
INF2, XXYLT1, MBOAT1, PLCD3, ITGB4, COL5A2, RANGAP1, SEMA3F, KIRREL2, PCYOX1, MEGF6, TP53I3, ZNF467, TBC1D8, CCN1, AGRN, SLC25A12, TUBA1A, PCDH7, GABBR2, SLC25A23, SSPN, ANP32A, TMEM87B, COLGALT1,
PLEKHA7, NR2F1, BHLHE41, CSF1, COL11A1, SAMD1, LTBP2, RHBDF2, KRT18, PAX2, SDC1, B3GNT7, NIPSNAP2, DKK1, GRHL3, MMP2, FZD7, HEATR6, TSPAN15, CCL2, LIPA, CXXC5, EPDR1, PLCXD1, PDIA4,
BIRC3, ONECUT3, TMEM132A, CBX4, TAP1, DHH, SMARCD3, RET, SEMA4B, SLC29A1, MT2A, NAGA, SH3BP2, LOXL2, PPIC, JAZF1, SEMA3A, EFEMP1, TBX1, TAFAZZIN, CTC1, MXRA5, MALL, PLCH2, XYLB,
MESD, ARHGEF40, LPAR1, PRSS23, FBXO6, LRFN1, COL26A1, CALR, PGM1, B4GALT7, FKBP9, AGA, ACOXL, ARL6IP5, CHCHD10, NR2F6, WIPF3, MMP14, WT1, LOXL1, NFKBIA, CD59, RASD2, IL27RA, GTPBP3,
ERAP2, PCDHB8, TSPAN4, COLGALT2, CLIP2, MEST, KLHL14, CTXN1, IL13RA1, LIPG, TAPBP, ANO9, NFE2L3, CYC1, GPRC5C, ALDH5A1, PIGS, ASIC1, CBFA2T3, RIPOR3, HOXC10, B4GAT1, ALDH1A3, PAQR4, EPS8L2,
KRT19, SUMF2, SYNGR2, WBP1L, ADRB1, IRAK2, CAMK2G, NME3, ARF3, NTN1, LRFN5, ELFN1, ACP2, DACT2, HOXC4, ANO8, UQCC3, ITGA3, SUSD5, EHD2, ASPNAT, TGFBI, JUP, ABCA3, VPS35L
